BMS-182874
Homo sapiens, Enrichr library LINCS L1000 Chem Pert Consensus Sigs

Set type: genes differentially expressed after treatment with a drug or compound
Resource: https://maayanlab.cloud/sigcom-lincs/#/Download

Up-regulated or higher (246):
TESC DAG1 CRELD2 LAMA3 SLC17A9 TOB1 KLHL21 NPC1L1 CD69 TFF2 SPP1 FOXM1 RPS4Y1 ADH5 HMGN3 MCM5 SRPRA C1QA ANXA3 CD53 RPN2 CLDN18 CDC45 UBR4 PDZD2
ZNF395 CYP2C18 CALML5 ADO RBM26 CD40 APOL1 CAV1 CEMIP2 CTSE FXYD5 AGPAT5 SERTAD2 CLEC2B ANXA10 MCUR1 DNMT3B ZNF165 RAB21 SARAF MTERF3 GBP2 NLGN4X IFI27 BID
PCM1 CRP UFC1 ESR1 NCAPD3 ALB CCNF TMEM176A C4BPA MYBPC1 GPX7 OLFM1 TYROBP LYZ MMP7 MYL9 DDAH1 FCN3 STK10 LARP1 SV2A SLCO4A1 HSPA2 AHNAK2 MFAP2
VNN1 MTR KAT6B PSMD10 MAPK13 PLEKHM1 NES HPRT1 PRIM1 CNOT4 CYCS MUC5AC SCGB2A1 CD163 MTF2 CAV2 SERPINA1 AKAP8 CYP2J2 ZNF652 MGLL RAB4A ATAD2 LGALS3BP GUSB
AMZ2 STIMATE VWA5A FGFR2 ARHGAP29 HSPA8 ISOC1 VPS72 HAL PSMB4 FKBP14 KMO CES1 LSM5 PXMP4 SLPI TWIST1 CYP4B1 IKBKE KCTD14 TRAM2 PLK1 SCYL3 VAPB KIF20A
IKZF1 PCOLCE SFTPA2 FBXO11 TROAP ADIRF NCAPD2 PJA1 OFD1 NUP62 UBE2J1 NLRP2 WNT5A CCK SDF2L1 FBXO7 SORL1 SNX7 FANCG IRAK3 ERAP2 SGCB PDIA3 TGM2 RGCC
KIF14 ADGRE5 CD200 PRDX2 LSM6 GGH SLIT2 HAPLN1 SETDB1 ALG5 VCP BAMBI RCN2 NUP50 TUBA1A GNAI1 TUBB6 OXTR PSTPIP2 ANO1 LAMB3 CTSS KIF18B CD320 PRDX6
CYP3A5 GNE PLXNC1 DCK DHRS2 POLR1E RUNX3 HSPA6 ADGRG2 ARMCX6 WWC1 TCERG1 GSTM3 HSPA1A ZMYM3 LY6E NKX2-2 MTHFD1 DCTN6 MFAP4 A2M TJP2 DLK1 MMP2 ZBTB20
EIF5A PTGIS CA2 LAMC2 GTSE1 DNAJA3 KDELR3 GALNT6 HPGD TMEM204 C1QB LAIR1 TSPAN13 TMEM176B NPR3 DNAJC15 SPINK2 EBP SLC35E2B MAOB HOXA5 SNX10 VAT1 PLEKHA5 PTN
RAD54B ACP5 TMT1A NPTX2 LAPTM4B GRP PTDSS1 TFR2 CDCA4 SORBS3 CXCL9 HELLS MSLN CAVIN3 SMC1A NOTCH2NLA SPAG6 HOXC6 FAIM GBP1 UBE2E3

Down-regulated or lower (248):
UGDH, TM4SF20, SORBS2, NMD3, FGF9, ALDH1A1, PPP1R13B, FGFR3, CTSH, GRB7, CXCL12, PELI2, RAI14, PCK2, EPHB4, MYO6, ANK3, LYN, MRPL12, NLK, CEBPG, MAGEA3, NR2F1, SLC4A4, PGGHG,
KRT6A, KDM6B, MAF, ATP2B1, PDK1, MCTP1, ADAMDEC1, HMGB3, PARM1, TOX3, COL4A5, ABAT, F13A1, KRT81, RGS13, IPCEF1, PI3, RAB6A, CYP1B1, PCDH9, HS3ST3A1, NR3C1, CDKN2A, MAL, TNFRSF21,
SP3, CD177, SHOC2, PLP1, CAPZA2, RRS1, RALA, TBK1, PLCB1, HSD11B2, WSB1, CD37, BASP1, ACKR3, PRKAR2B, AHCYL2, MARCKSL1, PLSCR4, CEACAM5, NDRG1, TRAPPC6A, RELB, PHYH, VEGFA, KRT20,
HLA-DQA1, DSP, COG5, PTK2B, VAV3, NAMPT, CCP110, KRAS, S100A8, MGP, SNRNP70, JAG1, SELENOP, PHKA1, HDGFL3, CKB, FEZ2, ID3, DNAJA2, PCGF2, CDK19, CLDN8, TCIM, LGALS2, PDE9A,
S100P, CLCA4, EFEMP1, GRIA2, NPC2, ADAM10, TREM1, POU2AF1, ID4, DIRAS3, GPER1, BCL3, ZG16, MT1X, NPEPL1, RASSF4, TIMM22, CREB1, SPAG4, CCN2, SLC25A13, IFRD1, NDRG2, MEF2C, RNF144A,
ETFA, MAN1C1, TRAF4, S100A9, KRT13, MAGI2, TFF3, HEPH, CEACAM7, NTS, TJP1, SPRR1B, APLP2, ZNF277, TNFRSF17, S100A7, RGS16, JUP, GNG11, EPS8L2, CTTN, ALDH3A2, TCL1A, SPOCK1, CTNNAL1,
CSGALNACT1, ASNS, NRCAM, COXFA4L2, IGFBP5, SERPINB2, CCPG1, RARRES1, JUN, KRT15, CD79A, UQCRFS1, CALB1, BTG1, SVIL, CAMSAP2, PRP4K, CXCL13, CFB, PTGES, SSBP2, SCPEP1, AKR1C2, CD9, PTX3,
CCL19, PIN1, PCK1, PHLDA2, LTF, COL5A2, CLEC5A, SLC2A3, BMP6, FOXG1, NUPR1, AOC1, MS4A1, KRT14, ROGDI, SATB2, SMAD7, SUPV3L1, DMXL2, ZDHHC11, ARL8B, HDHD3, STXBP1, AIM2, SFRP4,
KRT16, AKTIP, CEACAM1, FCN1, PKM, CCDC92, HSD17B8, LHFPL6, HDDC2, ELOVL5, PCP4, CSTA, CCL2, CDK9, PCNA, ANK2, TXNL4B, MUC4, GALNT1, AQP8, SRPK2, BPHL, AKAP8L, PCSK1, RTN3,
DLD, ARPC1B, AMDHD2, UCHL1, EMP1, CTSD, GEM, CPM, FABP4, PGAM1, RCAN1, CSTB, NOX4, TPD52L1, ISG20, DCT, SCAMP1, STK38L, BDKRB1, TFPI2, KLHL24, AOPEP, TLR4
